Organism: Homo sapiens
Source: Harmonizome dataset Tahoe Therapeutics Tahoe 100M Perturbation Atlas
Set type: drug perturbation
Association: gene-drug perturbation associations by differential expression of gene following drug perturbation
Measurement: gene expression by RNA-seq

Increased expression (100):
- VIM (vimentin)
- PABPC1 (poly(A) binding protein cytoplasmic 1)
- MDM2 (MDM2 proto-oncogene)
- HSP90AB1 (heat shock protein 90 alpha family class B member 1)
- NAV2 (neuron navigator 2)
- HNRNPA1 (heterogeneous nuclear ribonucleoprotein A1)
- COPA (coat protein complex I subunit alpha)
- PPP1R15A (protein phosphatase 1 regulatory subunit 15A)
- KDM3A (lysine demethylase 3A)
- RBPJ (recombination signal binding protein for immunoglobulin kappa J region)
- VGF (VGF nerve growth factor inducible)
- BHLHE40 (basic helix-loop-helix family member e40)
- NPM1 (nucleophosmin 1)
- AKAP12 (A-kinase anchoring protein 12)
- CABIN1 (calcineurin binding protein 1)
- FLNA (filamin A)
- MT2A (metallothionein 2A)
- APP (amyloid beta precursor protein)
- VEGFA (vascular endothelial growth factor A)
- NUP58 (nucleoporin 58)
- TAC4 (tachykinin precursor 4)
- APLP2 (amyloid beta precursor like protein 2)
- RNF145 (ring finger protein 145)
- ESYT2 (extended synaptotagmin 2)
- EGLN1 (egl-9 family hypoxia inducible factor 1)
- FYN (FYN proto-oncogene, Src family tyrosine kinase)
- PTMA (prothymosin alpha)
- EEF2 (eukaryotic translation elongation factor 2)
- INSIG1 (insulin induced gene 1)
- GDF15 (growth differentiation factor 15)
- CDC73 (cell division cycle 73)
- YWHAG (tyrosine 3-monooxygenase/tryptophan 5-monooxygenase activation protein gamma)
- ICAM1 (intercellular adhesion molecule 1)
- SMAD3 (SMAD family member 3)
- HNRNPH1 (heterogeneous nuclear ribonucleoprotein H1)
- HELZ (helicase with zinc finger)
- WDR43 (WD repeat domain 43)
- ADM (adrenomedullin)
- SETD5 (SET domain containing 5)
- CALR (calreticulin)
- MIDEAS (mitotic deacetylase associated SANT domain protein)
- HNRNPU (heterogeneous nuclear ribonucleoprotein U)
- ARRDC3 (arrestin domain containing 3)
- RYBP (RING1 and YY1 binding protein)
- RGS2 (regulator of G protein signaling 2)
- NAMPT (nicotinamide phosphoribosyltransferase)
- DDIT4 (DNA damage inducible transcript 4)
- SCD (stearoyl-CoA desaturase)
- HILPDA (hypoxia inducible lipid droplet associated)
- DDX3Y (DEAD-box helicase 3 Y-linked)
- MATR3 (matrin 3)
- CD109 (CD109 molecule)
- BRD2 (bromodomain containing 2)
- SPTBN1 (spectrin beta, non-erythrocytic 1)
- PACSIN2 (protein kinase C and casein kinase substrate in neurons 2)
- MRTFA (myocardin related transcription factor A)
- HNRNPM (heterogeneous nuclear ribonucleoprotein M)
- PRPF8 (pre-mRNA processing factor 8)
- NUCKS1 (nuclear casein kinase and cyclin dependent kinase substrate 1)
- SF3B2 (splicing factor 3b subunit 2)
- MYH9 (myosin heavy chain 9)
- IFRD1 (interferon related developmental regulator 1)
- KDM6A (lysine demethylase 6A)
- CCNL1 (cyclin L1)
- TRA2B (transformer 2 beta homolog)
- UBC (ubiquitin C)
- SSBP3 (single stranded DNA binding protein 3)
- LMNA (lamin A/C)
- ACSL3 (acyl-CoA synthetase long chain family member 3)
- RPS3 (ribosomal protein S3)
- SLC4A2 (solute carrier family 4 member 2)
- UBA2 (ubiquitin like modifier activating enzyme 2)
- SND1 (staphylococcal nuclease and tudor domain containing 1)
- RBM33 (RNA binding motif protein 33)
- CUL3 (cullin 3)
- CENPF (centromere protein F)
- RPL11 (ribosomal protein L11)
- RAD23B (RAD23 nucleotide excision repair protein B)
- KIRREL1 (kirre like nephrin family adhesion molecule 1)
- FLNB (filamin B)
- ACTN4 (actinin alpha 4)
- PCBP2 (poly(rC) binding protein 2)
- EIF4A1 (eukaryotic translation initiation factor 4A1)
- FOSL1 (FOS like 1, AP-1 transcription factor subunit)
- HMGB2 (high mobility group box 2)
- MKRN1 (makorin ring finger protein 1)
- SLC2A3 (solute carrier family 2 member 3)
- NEDD4L (NEDD4 like E3 ubiquitin protein ligase)
- CSDE1 (cold shock domain containing E1)
- SREK1 (splicing regulatory glutamic acid and lysine rich protein 1)
- CALU (calumenin)
- RPL3 (ribosomal protein L3)
- NFE2L1 (NFE2 like bZIP transcription factor 1)
- IRS2 (insulin receptor substrate 2)
- RPS12 (ribosomal protein S12)
- RPL7 (ribosomal protein L7)
- DDX6 (DEAD-box helicase 6)
- EIF4G1 (eukaryotic translation initiation factor 4 gamma 1)
- TAF15 (TATA-box binding protein associated factor 15)
- SRRT (serrate, RNA effector molecule)

Decreased expression (100):
- IMMP2L (inner mitochondrial membrane peptidase subunit 2)
- GPC6 (glypican 6)
- FN1 (fibronectin 1)
- MAGI2 (membrane associated guanylate kinase, WW and PDZ domain containing 2)
- NLGN1 (neuroligin 1)
- MDGA2 (MAM domain containing glycosylphosphatidylinositol anchor 2)
- FMN1 (formin 1)
- SERPINE2 (serpin family E member 2)
- FRMD4A (FERM domain containing 4A)
- IFI16 (interferon gamma inducible protein 16)
- COL19A1 (collagen type XIX alpha 1 chain)
- EHBP1 (EH domain binding protein 1)
- MACROD2 (mono-ADP ribosylhydrolase 2)
- NPAS2 (neuronal PAS domain protein 2)
- DCBLD2 (discoidin, CUB and LCCL domain containing 2)
- RUNX1 (RUNX family transcription factor 1)
- HIVEP3 (HIVEP zinc finger 3)
- EXOC4 (exocyst complex component 4)
- OXR1 (oxidation resistance 1)
- TMTC2 (transmembrane O-mannosyltransferase targeting cadherins 2)
- IGFBP5 (insulin like growth factor binding protein 5)
- TNNC1 (troponin C1, slow skeletal and cardiac type)
- IGFBP3 (insulin like growth factor binding protein 3)
- ZBTB20 (zinc finger and BTB domain containing 20)
- NAV3 (neuron navigator 3)
- LRMDA (leucine rich melanocyte differentiation associated)
- PRELID2 (PRELI domain containing 2)
- DST (dystonin)
- ITPR2 (inositol 1,4,5-trisphosphate receptor type 2)
- HMCN1 (hemicentin 1)
- GAPDH (glyceraldehyde-3-phosphate dehydrogenase)
- NPC1 (NPC intracellular cholesterol transporter 1)
- FBXL7 (F-box and leucine rich repeat protein 7)
- TANC2 (tetratricopeptide repeat, ankyrin repeat and coiled-coil containing 2)
- PLCB1 (phospholipase C beta 1)
- SOX5 (SRY-box transcription factor 5)
- RBMS3 (RNA binding motif single stranded interacting protein 3)
- SEMA3A (semaphorin 3A)
- MMP16 (matrix metallopeptidase 16)
- CDK14 (cyclin dependent kinase 14)
- SCFD2 (sec1 family domain containing 2)
- RAD51B (RAD51 paralog B)
- PCDH7 (protocadherin 7)
- NBEA (neurobeachin)
- PRKD1 (protein kinase D1)
- LINGO2 (leucine rich repeat and Ig domain containing 2)
- CPED1 (cadherin like and PC-esterase domain containing 1)
- PDE10A (phosphodiesterase 10A)
- ASPH (aspartate beta-hydroxylase)
- OSMR (oncostatin M receptor)
- ITGB8 (integrin subunit beta 8)
- ACTG1 (actin gamma 1)
- EGR1 (early growth response 1)
- SMYD3 (SET and MYND domain containing 3)
- SLC5A3 (solute carrier family 5 member 3)
- NRCAM (neuronal cell adhesion molecule)
- ST6GALNAC3 (ST6 N-acetylgalactosaminide alpha-2,6-sialyltransferase 3)
- TNFRSF19 (TNF receptor superfamily member 19)
- LEF1 (lymphoid enhancer binding factor 1)
- C10orf90 (chromosome 10 open reading frame 90)
- TAS2R14 (taste 2 receptor member 14)
- SETBP1 (SET binding protein 1)
- SNTB1 (syntrophin beta 1)
- FBXL17 (F-box and leucine rich repeat protein 17)
- FRMD5 (FERM domain containing 5)
- GHR (growth hormone receptor)
- DPYD (dihydropyrimidine dehydrogenase)
- BABAM2 (BRISC and BRCA1 A complex member 2)
- ITPR1 (inositol 1,4,5-trisphosphate receptor type 1)
- BRIP1 (BRCA1 interacting DNA helicase 1)
- NCOA7 (nuclear receptor coactivator 7)
- ZMYND8 (zinc finger MYND-type containing 8)
- PHC2 (polyhomeotic homolog 2)
- PDE4D (phosphodiesterase 4D)
- VPS13B (vacuolar protein sorting 13 homolog B)
- LRAT (lecithin retinol acyltransferase)
- PITPNC1 (phosphatidylinositol transfer protein cytoplasmic 1)
- MAML3 (mastermind like transcriptional coactivator 3)
- MITF (melanocyte inducing transcription factor)
- FHIT (fragile histidine triad diadenosine triphosphatase)
- MBD5 (methyl-CpG binding domain protein 5)
- NEGR1 (neuronal growth regulator 1)
- TBC1D22A (TBC1 domain family member 22A)
- AHCYL2 (adenosylhomocysteinase like 2)
- SHROOM4 (shroom family member 4)
- ARHGAP5 (Rho GTPase activating protein 5)
- ANKRD28 (ankyrin repeat domain 28)
- BICD1 (BICD cargo adaptor 1)
- ANK2 (ankyrin 2)
- GMDS (GDP-mannose 4,6-dehydratase)
- PLA2G4A (phospholipase A2 group IVA)
- CTTNBP2 (cortactin binding protein 2)
- RANBP17 (RAN binding protein 17)
- NAALADL2 (N-acetylated alpha-linked acidic dipeptidase like 2)
- PTPRD (protein tyrosine phosphatase receptor type D)
- IL1RAPL1 (interleukin 1 receptor accessory protein like 1)
- NHSL1 (NHS like 1)
- ATXN7L1 (ataxin 7 like 1)
- EGLN3 (egl-9 family hypoxia inducible factor 3)
- ANKIB1 (ankyrin repeat and IBR domain containing 1)

Gene set: Crizotinib (hydrochloride)_C32
Crizotinib (hydrochloride) perturbation in C32 cell line (Tahoe Therapeutics)
